Gene set: CPC013 A549 6H-BRD-K00954209-10.0
Species: Homo sapiens
Database: Enrichr library LINCS L1000 Chem Pert
Set type: genes differentially expressed after treatment with a drug or compound
Resource: https://clue.io/

Up-regulated or higher (71):
- ABCB6 (ATP binding cassette subfamily B member 6 (LAN blood group))
- ADAMTS2 (ADAM metallopeptidase with thrombospondin type 1 motif 2)
- ADCY2 (adenylate cyclase 2)
- AIM2 (absent in melanoma 2)
- AP3S2 (adaptor related protein complex 3 subunit sigma 2)
- APBB2 (amyloid beta precursor protein binding family B member 2)
- APOC4 (apolipoprotein C4)
- APOE (apolipoprotein E)
- ARHGAP15 (Rho GTPase activating protein 15)
- ART1 (ADP-ribosyltransferase 1)
- ARTN (artemin)
- ASGR2 (asialoglycoprotein receptor 2)
- ASIC2 (acid sensing ion channel subunit 2)
- ATP5PO (ATP synthase peripheral stalk subunit OSCP)
- ATP6V0C (ATPase H+ transporting V0 subunit c)
- B3GALT4 (beta-1,3-galactosyltransferase 4)
- BAHD1 (bromo adjacent homology domain containing 1)
- BCL7A (BAF chromatin remodeling complex subunit BCL7A)
- BLNK (B cell linker)
- BLOC1S1 (biogenesis of lysosomal organelles complex 1 subunit 1)
- BRCA2 (BRCA2 DNA repair associated)
- CAPRIN2 (caprin family member 2)
- CD84 (CD84 molecule)
- CDV3 (CDV3 homolog)
- CEBPE (CCAAT enhancer binding protein epsilon)
- CENPM (centromere protein M)
- CEP83 (centrosomal protein 83)
- CHD3 (chromodomain helicase DNA binding protein 3)
- CIB2 (calcium and integrin binding family member 2)
- CISH (cytokine inducible SH2 containing protein)
- CLDN18 (claudin 18)
- CMC2 (C-X9-C motif containing 2)
- CRISP3 (cysteine rich secretory protein 3)
- CRYGB (crystallin gamma B)
- CRYGC (crystallin gamma C)
- CSNK1A1 (casein kinase 1 alpha 1)
- DISC1 (DISC1 scaffold protein)
- DNAH3 (dynein axonemal heavy chain 3)
- DSP (desmoplakin)
- EHD1 (EH domain containing 1)
- ELK4 (ETS transcription factor ELK4)
- ETV5 (ETS variant transcription factor 5)
- FOXJ3 (forkhead box J3)
- FOXO3 (forkhead box O3)
- FPGS (folylpolyglutamate synthase)
- GCAT (glycine C-acetyltransferase)
- GHRHR (growth hormone releasing hormone receptor)
- GRM5 (glutamate metabotropic receptor 5)
- H3C11 (H3 clustered histone 11)
- HCG4 (HLA complex group 4)
- HESX1 (HESX homeobox 1)
- HLA-DMA (major histocompatibility complex, class II, DM alpha)
- HLA-DRA (major histocompatibility complex, class II, DR alpha)
- HMGN2 (high mobility group nucleosomal binding domain 2)
- HNRNPH2 (heterogeneous nuclear ribonucleoprotein H2)
- HSPH1 (heat shock protein family H (Hsp110) member 1)
- IGHM (immunoglobulin heavy constant mu)
- IKBKE (inhibitor of nuclear factor kappa B kinase subunit epsilon)
- ITGB3 (integrin subunit beta 3)
- KDELR2 (KDEL endoplasmic reticulum protein retention receptor 2)
- MAN2B1 (mannosidase alpha class 2B member 1)
- MTHFD2 (methylenetetrahydrofolate dehydrogenase (NADP+ dependent) 2, methenyltetrahydrofolate cyclohydrolase)
- NOAZFP (nucleolar atypical zinc finger)
- NUFIP1 (nuclear FMR1 interacting protein 1)
- OXSM (3-oxoacyl-ACP synthase, mitochondrial)
- PPIL2 (peptidylprolyl isomerase like 2)
- RAB27A (RAB27A, member RAS oncogene family)
- SEC22B (SEC22 homolog B, vesicle trafficking protein)
- TBP (TATA-box binding protein)
- UTP25 (UTP25 small subunit processome component)
- ZSCAN12 (zinc finger and SCAN domain containing 12)

Down-regulated or lower (105):
- MAP2K2 (mitogen-activated protein kinase kinase 2)
- L1CAM (L1 cell adhesion molecule)
- WSB2 (WD repeat and SOCS box containing 2)
- NTRK2 (neurotrophic receptor tyrosine kinase 2)
- KRT16 (keratin 16)
- SULT1E1 (sulfotransferase family 1E member 1)
- WNT7A (Wnt family member 7A)
- PAGR1 (PAXIP1 associated glutamate rich protein 1)
- WDR7 (WD repeat domain 7)
- NPEPL1 (aminopeptidase like 1)
- NPRL3 (NPR3 like, GATOR1 complex subunit)
- ATP8B2 (ATPase phospholipid transporting 8B2)
- PRR14 (proline rich 14)
- IGKC (immunoglobulin kappa constant)
- SLC26A1 (solute carrier family 26 member 1)
- FZD9 (frizzled class receptor 9)
- EDA2R (ectodysplasin A2 receptor)
- PIGF (phosphatidylinositol glycan anchor biosynthesis class F)
- RHOV (ras homolog family member V)
- PSEN1 (presenilin 1)
- NRSN2 (neurensin 2)
- TM4SF1 (transmembrane 4 L six family member 1)
- MEIS3P1 (Meis homeobox 3 pseudogene 1)
- H2AC16 (H2A clustered histone 16)
- ZSCAN32 (zinc finger and SCAN domain containing 32)
- KIF15 (kinesin family member 15)
- DLEC1 (DLEC1 cilia and flagella associated protein)
- NR0B2 (nuclear receptor subfamily 0 group B member 2)
- ALDH1B1 (aldehyde dehydrogenase 1 family member B1)
- LMX1B (LIM homeobox transcription factor 1 beta)
- MTMR7 (myotubularin related protein 7)
- CMPK1 (cytidine/uridine monophosphate kinase 1)
- ITGA2B (integrin subunit alpha 2b)
- IL16 (interleukin 16)
- TAOK2 (TAO kinase 2)
- ADCK2 (aarF domain containing kinase 2)
- KLHL26 (kelch like family member 26)
- CLEC1B (C-type lectin domain family 1 member B)
- TGFBR2 (transforming growth factor beta receptor 2)
- BNIP3 (BCL2 interacting protein 3)
- ITPR1 (inositol 1,4,5-trisphosphate receptor type 1)
- RPA1 (replication protein A1)
- DMWD (DM1 locus, WD repeat containing)
- ALDH9A1 (aldehyde dehydrogenase 9 family member A1)
- SPIDR (scaffold protein involved in DNA repair)
- NCR3 (natural cytotoxicity triggering receptor 3)
- EZH2 (enhancer of zeste 2 polycomb repressive complex 2 subunit)
- BRD3OS (BRD3 opposite strand)
- MLN (motilin)
- CUL5 (cullin 5)
- DTNA (dystrobrevin alpha)
- ARHGAP33 (Rho GTPase activating protein 33)
- CCNB1 (cyclin B1)
- SHTN1 (shootin 1)
- PPP1R14D (protein phosphatase 1 regulatory inhibitor subunit 14D)
- PMS2P5 (PMS1 homolog 2, mismatch repair system component pseudogene 5)
- HAVCR1 (hepatitis A virus cellular receptor 1)
- EN1 (engrailed homeobox 1)
- AKR1C3 (aldo-keto reductase family 1 member C3)
- ATP2B1 (ATPase plasma membrane Ca2+ transporting 1)
- REEP4 (receptor accessory protein 4)
- AP2S1 (adaptor related protein complex 2 subunit sigma 1)
- DTL (denticleless E3 ubiquitin protein ligase adapter)
- EPOR (erythropoietin receptor)
- PPP1R14B (protein phosphatase 1 regulatory inhibitor subunit 14B)
- LSM14A (LSM14A mRNA processing body assembly factor)
- CLEC2B (C-type lectin domain family 2 member B)
- NOX4 (NADPH oxidase 4)
- MARS1 (methionyl-tRNA synthetase 1)
- ANO10 (anoctamin 10)
- MAP3K7 (mitogen-activated protein kinase kinase kinase 7)
- CCKBR (cholecystokinin B receptor)
- PLSCR2 (phospholipid scramblase 2)
- CASP1 (caspase 1)
- SLC29A1 (solute carrier family 29 member 1 (Augustine blood group))
- ITGA5 (integrin subunit alpha 5)
- CUL9 (cullin 9)
- ARL6IP1 (ARL6 interacting reticulophagy regulator 1)
- ARHGAP35 (Rho GTPase activating protein 35)
- SLC30A10 (solute carrier family 30 member 10)
- SLC27A3 (solute carrier family 27 member 3)
- IMPDH1 (inosine monophosphate dehydrogenase 1)
- NFIB (nuclear factor I B)
- ALDOA (aldolase, fructose-bisphosphate A)
- CRK (CRK proto-oncogene, adaptor protein)
- APBA1 (amyloid beta precursor protein binding family A member 1)
- RREB1 (ras responsive element binding protein 1)
- CPNE3 (copine 3)
- ITCH (itchy E3 ubiquitin protein ligase)
- HUNK (hormonally up-regulated Neu-associated kinase)
- NRXN3 (neurexin 3)
- PKLR (pyruvate kinase L/R)
- NSUN6 (NOP2/Sun RNA methyltransferase 6)
- C1orf35 (chromosome 1 open reading frame 35)
- SYNRG (synergin gamma)
- TFCP2 (transcription factor CP2)
- LHCGR (luteinizing hormone/choriogonadotropin receptor)
- HNRNPH3 (heterogeneous nuclear ribonucleoprotein H3)
- RTN3 (reticulon 3)
- LOC145678
- NR4A3 (nuclear receptor subfamily 4 group A member 3)
- MT1G (metallothionein 1G)
- NBR1 (NBR1 autophagy cargo receptor)
- NRTN (neurturin)
- CEACAM5 (CEA cell adhesion molecule 5)
